Organism: Mus musculus
Source: Enrichr library RummaGEO DrugPerturbations 2025
Set type: genes differentially expressed after treatment with a drug or compound
Resource: https://rummageo.com/

Up-regulated or higher (603):
Zzz3, Nfatc2ip, Bltp1, Kmt5b, Atf6, Dna2, Cpeb2, Enho, Setd5, Uhmk1, Rb1cc1, Rlf, Ccnl2, Mosmo, Enpp4, Shank3, Ubn2, Mia3, Kyat3, D630045J12Rik, Slc5a3, Dlx6, Clk1, Fbf1, Btg3,
Kbtbd8, Scx, Kmt2c, Tram2, Maff, Nfe2l1, Ccn2, Myom1, Fam169a, Gls, Ube3a, Fem1b, Smad9, Baiap2l1, Tmc7, Grpel2, Nfat5, Ccdc117, Klf9, Herpud1, Qki, Tfrc, Otud4, Map3k2, Polk,
Socs6, Cry1, Ap4e1, Ccl25, Inpp4a, Phf14, Gxylt1, Pxmp4, Hnrnpa2b1, Atm, Slc8b1, Mmp12, Rassf8, Akap8, Mrtfb, Pcf11, Deptor, Gpat3, Tsc22d2, Por, Hsdl2, Dido1, Parp6, Ino80d, Scaf4,
Nrip1, Btbd7, Them4, Entpd5, Igfbp2, B3gnt2, Slc10a5, Brpf3, Retreg1, Etnk1, Atxn2l, Arhgap5, Slc16a10, Ell2, Zbtb11, Hsf2, Arl5b, Adh7, Rlim, Hsph1, Arap2, Nopchap1, Aff4, Ddx17, Abi2,
Crebrf, Prxl2c, Ttpal, Aak1, Luc7l2, Lrit1, Edem3, Pnpla8, Nbeal1, Otud3, Traf6, Garem1, Slc22a5, ZNF597, Paxbp1, Atrx, Nt5c2, Tmcc1, Fam234b, Nfkbia, Ldlrad2, Aox1, Rabgef1, Camsap2, Dnajc12,
Clock, Brip1, Zkscan1, Kif21a, Tacc2, Kif14, Map3k5, Arid5b, Foxp2, Phc3, Wrnip1, Dennd4a, Ccdc141, Igfbp1, Strbp, Eea1, Npepps, Vps13a, Fgd6, ZNF236, Fgd4, Brd10, Arid4b, Hectd1, Ephx1,
Mab21l3, Sfpq, Leng8, Zbtb44, Rapgef4, Pdpk1, Ttc14, Cpsf7, Lrch3, Slc38a2, Ehhadh, Plin4, Zfp654, Cecr2, Smad4, Pkmyt1, Zfc3h1, Peli1, Pnpla6, Foxn3, Ablim3, Hnf4a, Rsbn1, Rundc3a, Dstyk,
Lrp6, Zranb1, Prpf4b, Fbxo28, Abcc3, Tent4b, Styx, Pitpnm2, Heca, Hdc, Tcp11l2, Ddx3x, Lrrc58, Bicd2, Arrdc3, Fam199x, Rrm2b, Glt1d1, Yeats2, Il1r1, Adgrg2, Thoc5, Hipk1, Etfbkmt, Kif1b, Ago2,
Hnrnpdl, Mzf1, Taf1, Ankrd12, Wdfy3, Gabpb2, Hnrnph1, Scarf1, Morc3, Wapl, Notch1, Ptar1, Sppl2a, Cdc42bpg, N4bp2l1, Ptbp3, Cblb, Isyna1, Crat, Eif4g2, Bclaf1, Lcor, Zcchc2, Uvssa, Mcc,
Phf3, Mllt10, Plcxd2, Fbxo33, Ccdc82, Ppp2r2d, Kcmf1, Map4k4, Akap8l, Ppp1r12c, Smg1, Usp32, Gan, Zfp146, Hapstr1, Lurap1l, Rapgef2, Tia1, Irf6, Akap9, Khnyn, Erbin, Nxf1, Bdp1, Cramp1,
Yaf2, Ikbkg, Pigr, Spns1, Baz2a, Jmy, Ttpa, Plekha1, Rnf24, Inhbb, Jmjd1c, Ppm1l, Pkn2, Zfp750, Ptpn11, Mdm2, Prdm15, Slc17a2, Rin2, Tnrc6b, Kmt2d, Ppp4r3b, Fam193b, Sirt1, Zfp740,
Dcaf6, Epc1, Snx30, Rbm25, KIAA0040, Luc7l3, Slc38a6, Srsf6, Pdp2, Afdn, A1cf, Zfp91, Dennd5b, Usp34, Il6ra, Chuk, Dmxl1, Fosl2, Sh3d19, Btaf1, Clpx, Serpine1, Abcg5, Kmt2a, Tlcd4,
Trp53inp2, Impact, Il1rn, Mbtd1, Egr1, Aggf1, Angptl4, Cgnl1, Cep85l, Rusc2, Kmt2e, Ugdh, Akap13, Macf1, Esco2, Pigg, Mfsd2a, Herc2, Rsrp1, Lrrc15, Tmed5, Apc, Dnmbp, Rbm15, Papola,
Slc23a2, Ca1, Lgals4, Ifitm5, Susd6, Rbm33, Ppp4r4, Timp3, Clk4, Epc2, Cdkn1a, Baz1a, Hspb1, Nipbl, Gadd45b, Tmem98, Cyp27a1, Kdm2a, Kdm3a, Stk35, Klf11, Slc35g1, Tatdn2, Sp3, Ep300, Lrtm3,
Ranbp10, Setd1a, Ints6, Ptprd, Elmod3, Usp48, Tmf1, Klhl12, Tmem64, Fam13b, Tbx6, Golga4, Brwd1, Dgkh, Synj1, Arhgef12, Hykk, Pik3ap1, Usf3, Zscan26, Lpin2, Cpeb4, Mef2d, Abl2, Cmtm4,
SIAH1, Cdk12, Pbrm1, Ranbp2, Zfp445, Gprasp1, Dusp8, Rad54l2, Resf1, Tmem106b, Pptc7, Zmym6, Stk38, Zbtb2, Fnip1, Rbm38, Isg20l2, Fam76b, Spen, Ivns1abp, Kansl1l, Pawr, Brd2, Rab30, Kdm6a,
Usp6nl, Cep295, Hipk3, Khdc4, Cebpb, Herc1, Msl2, Ppp2r3a, Cflar, Dbf4, Tead1, Nktr, Med13, Foxj3, Stat3, Noct, Zc3h6, Ncor1, Klhl3, Fubp1, Nol8, Map3k6, Tmem72, ZNF292, Iws1,
Syne2, Srek1, Slf2, Abcc2, Taok1, Thap2, Nr1i3, Klf12, Csad, Hook1, Stx16, Nfxl1, Nipal1, Onecut2, Ccdc77, Lmod3, Slc25a32, Tnrc6a, Fbxo30, Trim39, Arfgef1, Rnpc3, Tnks2, Pprc1, Rnf111,
Cpsf6, Nr2c2, Atxn7, Psd3, Srrm2, Drc8, Sun2, Zfp592, Tjp1, B4galt5, Srcap, Secisbp2, Asic5, Zfp664, Oga, Smc5, Zbtb42, Creb1, Ddi2, Ppm1k, Zfp263, Topors, Pikfyve, Otud7b, Foxk2,
Lnpep, Vps13c, Chd2, Mga, Rora, Rnf38, Ipmk, Prdm2, Prrc2c, Cplane1, Zbtb37, Crk, Irak1, Zc3h11a, Senp2, Megf9, Sltm, Tmem170b, Tab2, Sash1, Slc25a51, Sass6, Rc3h1, Irf2bp2, Usp53,
Cep350, Mysm1, Fnbp4, Zfp473, Pnisr, Ddx4, Chi3l1, Prpf39, Pdpr, Retsat, Wbp1l, Atp2a2, Gfra1, Zbtb16, Mtx3, Wac, Tmem253, Mier1, Yod1, Vcpip1, Cyp39a1, Zc3h7a, Cenatac, Ice1, Ptp4a1,
Map3k13, Ogt, Lysmd3, POM121C, Bcl6, Srsf4, Marf1, Qtrt2, Itch, Taf4b, Ubr5, Lats2, Atp13a3, Chad, Hsd17b6, Rgr, Sap30, Fbxl3, Trim33, Itsn2, Mroh6, Ccar1, Pfkfb2, Acbd5, Setd1b,
Camsap1, Rfx7, Dennd6a, Pcgf3, Wdr26, Klf3, Zbtb41, Nufip2, Ifrd1, Amn1, Spopl, Smg5, Pard3, Zfp106, Zbtb35, Trappc8, Nab1, Nsd1, Usp37, Gigyf1, Ip6k2, Ncoa6, Rictor, Birc6, Cd2ap,
Rbbp6, Pum2, Trp53inp1, Mims1, Pnn, Avl9, Ep400, Ahctf1, Il20rb, Spag9, Pgm2l1, Thoc2, Ark2n, Epb41, Mypop, Rnf169, Sbno1, Dmxl2, Zhx3, Zfp652, Slc7a2, Fzd6, Tasor, Ankrd52, Ppp4r2,
Son

Down-regulated or lower (518):
Ttc36, Micu2, Anpep, Fam219b, Med29, Mettl26, Wwox, Cela1, Tecr, Tmem37, Fibin, Nlrx1, Stmp1, Lipc, Slc26a1, Zfp593, Sgpp2, Fbp1, Me1, Apip, Gm2a, Chic1, Capn8, Itih4, Shf,
Bloc1s1, Pkdcc, C8b, Snrpn, Cux1, S1pr5, Bri3bp, Tcf21, Xbp1, Icos, Dtymk, Hgfac, Ccnf, Pygl, Shmt1, Frat1, Eef2k, Mrap, Ntn3, Apoa4, Ilk, Tmem102, Tmem238, Arhgap26, St6gal1,
Nsmf, Kctd7, Cfap20dc, Inmt, Cblc, Fhit, Wdr18, Ism2, Abhd14b, Macrod1, Eri3, Atp5mc1, Nmnat3, Man2b2, Pcdh20, Afm, Ca3, Hrg, Cndp2, Ugt3a1, Cnpy2, Pyroxd2, Mrm3, Apcs, C8g,
Pah, Rhbg, Tmem9, Cdhr5, Dapk2, Rnd2, G6pc1, Pde4b, Glud1, Pnpla7, Tbc1d10a, Ccdc107, Capn2, Ankmy2, Prdx4, Znhit1, Rab36, Thrsp, Per2, Msra, Leap2, Hdhd3, Gpc1, Asgr2, Nudt7,
Pde9a, Trim14, Slc16a2, S100a10, Tceal8, Spns2, Blnk, Rps6ka1, Sdr9c7, Rab3a, Mkrn2os, Nans, S1pr1, Pam16, Rpusd3, Exoc7, Gc, H13, HLA-DMB, Gyg1, Vps25, Nudt16l1, Proc, Rgs12, Chlsn,
Abcd1, Fadd, Cdk10, Cdc42ep1, Nadsyn1, Prlr, Prelid1, Arpin, Cldn3, Grpel1, Immp2l, Adk, Masp1, Pdzrn3, Calr, Sp5, Hps1, Ptk2b, Khk, Izumo4, Tmem176a, Akr1b1, Gamt, Tmem254, Acacb,
Katnb1, Qng1, Ttc23, F12, Lhpp, Fabp1, Cabp2, Ccdc89, Syngr2, Arsg, Dcxr, Ldhd, Meak7, Them6, C2cd4d, Lrrc41, Ypel1, Adora1, Kpna2, Gpr39, Odad3, Tradd, Ggcx, Mtfp1, Nit2,
Glrx, Plekhg6, Dnlz, Cd276, Slc43a1, Lad1, Nrep, Cadm4, H6pd, Gsdmd, Mterf2, Fasn, Pm20d1, Jakmip3, Xpa, Rasa3, Angptl8, Rab1b, Coxfa4l2, Paxx, Fzd8, Tom1l2, Paqr7, Slc35b2, Dbi,
Olig1, Cimip3, Apoc4, Ndufaf7, Pspc1, Cyb5r3, Tomm40, Tysnd1, Slc38a12, Mmp19, Pold4, Fuca2, Acly, Nherf1, Zcchc24, Cptp, Igfals, Rpl3, Zfp784, Umps, Dmac1, Cxcl14, Slc39a11, Mvk, Qsox1,
P4hb, Apoa1, Aagab, Cpn1, Dhrs1, Bmp4, Aqp4, Stx8, Ahsg, Cebpa, Pdzk1, Amdhd2, Syne4, Pkig, Cenpb, Lrpap1, Ca14, Acvr1b, Ank, Ttc39c, Aadac, L3mbtl3, Aldob, Ca5a, Slc10a1,
Yif1a, Rorc, Fn3krp, Timm13, Zbtb7c, Tcn2, Wif1, Stimate, Fabp5, Bak1, Tnfrsf1a, Gypc, Gphr, Slc22a7, Sgsh, Ccdc166, Snrnp35, Qprt, Hdac1, Znrd2, Tkfc, Lipe, Tnfsf12, Sox13, Pced1a,
Apoc3, Cfap68, Coq6, Slc23a2, Prkra, Pla2g15, Hapln4, Pklr, Ehd1, Klhl13, Fxyd1, Mmp15, Fkbp11, Mvd, H2ac25, H2aj, Smim19, Ddo, Cib2, Cited2, ISOC2, Lrrc18, Calm3, Folr2, Bsg,
Pecr, Large1, Adgrl2, Sugct, Pemt, CYP2F1, Sec61b, Snap47, Sigmar1, Hsd17b2, Gask1a, Ppib, Map2k3, Shpk, Pglyrp2, Tmem144, Lgals1, Ptgr1, Lcn2, Galk1, Cnp, Mcrip1, Ralb, Nim1k, Tsc22d1,
Prok1, Krtcap2, Ccdc30, Mthfsd, Slc25a11, F10, F2r, Stxbp6, Tm7sf2, Cyp2u1, Snx33, Pgd, Slc25a45, Ap3s2, Lgals9, Cisd3, Arhgap36, Hal, Ccn1, Nat9, Olfml1, Uck1, Pla1a, Pfn4, Slc25a10,
Tubd1, Extl1, Oat, Magix, Vamp5, Trim7, Ppp1ca, Ttyh2, Prnp, Os9, Fkbpl, Prodh2, Dock8, Gprc5c, Inhbe, Vtn, Xirp1, Eepd1, Pxmp2, Myorg, Mgmt, Slc25a25, Nmral1, Ift52, Lrrc3,
Pyroxd1, Ttr, Lmf1, Cpq, Thnsl2, Spryd4, Moxd1, Septin9, Acot11, Fah, Dbnl, Anks4b, Tjp3, Fuom, Ly6e, Xylt2, Oaf, Cope, Ambp, Mid1ip1, Agpat2, Pnkp, Phyhd1, S100a16, Pls1,
Klhl26, Selenow, Tmem250, Dnph1, Cideb, Acy3, Ttbk2, Gpr146, Cyp17a1, Tmie, Lect2, Slc46a1, Smagp, Slc46a3, Apof, Tmem86b, Rab4b, Pyurf, Ppp1r1b, Siae, Aldh4a1, Gjb1, Mpp1, Bhlhe40, Cox11,
Ptk6, Echdc3, Atox1, Bhmt, Spata2l, Limd2, Bphl, Masp2, Emc9, Dera, Slc13a3, Mras, Miga2, Unc119, Pmm2, Slc33a2, Slc16a11, Cdc16, Cimap1b, Ppp1r3c, Tmem176b, Mrpl54, Akr7a5, Idh2, Nostrin,
Mgst1, Rpp25l, Alas2, Trh, Aqp8, Frmd8, Hes6, Rarres1, Dnajc30, Slc44a3, Fdps, Prdx5, Rps2, Ppif, Slc18a1, H2ac19, Hcn4, Serpinf1, Fam20c, Gatd3a, Oxld1, Entpd2, Nkiras2, Glul, Fndc4,
Dct, Serpina12, Tst, Pgls, Aacs, Lap3, Prxl2b, Elovl6, Osgep, Rps16, C1rl, Pdxp, Wfdc2, Agmat, Klhdc7a, Nudt1, Fam114a1, Fbxw9, Ndufaf3, Gna14, Trpt1, Ihh, Lrtm1, B4galnt3, ADH1C,
Cops3, Vps37d, Naglu, Ociad2, Alad, Mpst, Borcs8, Mcm10, Faap100, Ftcd, B4galnt1, Phkb, Smo, Crlf2, Tspan4, Avpi1, Bhlhe41, Arfgap1

Set: GSE157594 6 V 7 NICOTINAMIDE MOUSE
Study: GSE157594
